Gene list: ID4
Species: Homo sapiens
Database: Harmonizome dataset CM4AI KOLF21J CRISPRi Gene Perturbation Atlas
Description: inhibitor of DNA binding 4, dominant negative helix-loop-helix protein. This gene encodes a member of the inhibitor of DNA binding (ID) protein family. These proteins are basic helix-loop-helix transcription factors which can act as tumor suppressors but lack DNA binding activity. Consequently, the activity of the encoded protein depends on the protein binding partner. [provided by RefSeq, Dec 2011] (NCBI Entrez Gene Database, 3400)
Set type: gene perturbation
Association: gene-gene perturbation associations by differential expression of gene A following perturbation of gene B
Measurement: gene expression by RNA-seq

Increased expression (207):
PLIN1, AGBL4, TAS2R10, OXT, RERGL, LCN15, NDP, TEKT5, MUC19, IL12A, PTP4A1, ARHGAP20, ADRB3, PCDHB11, PRH2, MRC1, EGR2, CCDC170, FXYD3, KCNK15, CFAP126, TGM6, ARR3, MAGED4, TRPC5OS,
CRYAA, RIMBP2, MAGEA3, FXYD2, BMP5, CELF3, SERPINA11, ZNF207, PI15, PARP3, CEMP1, WT1, LRRC52, TWIST1, CRH, RFX6, SPACA7, KIAA1755, DHRS9, LCN12, UNC45B, SLC39A5, HCRTR2, SOST, SLC30A2,
GFAP, SH2D7, KLRC2, CIMIP2C, SPATA31C1, SRGN, SPRR2F, CYP2C9, ABCC11, ABCC12, TRIM31, VSX2, RCVRN, ACER1, LITAFD, MUCL3, CFAP206, H2AP, SPATA46, TTLL13, VSIR, AVPR1A, ASB9, FAM228A, COX8C,
IRF5, DDX43, PLCXD3, RAET1E, CXCL13, KBTBD13, USH1G, NTRK1, CHRD, MAG, FRK, TAS1R1, BLNK, RGS21, LECT2, TBX5, CKM, KCNG4, CD5, ABRA, PLA2G5, COX6A2, ALDH3B2, IL36R, CLEC4E,
TREH, HKDC1, KLF2, OTOP3, CYSLTR1, CPSF4L, ADORA3, FNDC1, ITGBL1, HGFAC, TBPL2, C22orf42, PCDHGA3, CCNA1, TM4SF19, IL25, PLA2G2A, GPR149, HLA-G, DEFB136, CD28, PRSS33, ACSBG2, ZC3H11D, CYP24A1,
C20orf144, KLHL1, P2RY10, CPO, KRT17, SLC51B, PAGE2B, MC5R, SLC28A1, FOXP3, TMEM156, TMPRSS12, TMPRSS15, APOL5, DBH, SSX1, ZPLD1, PLEK2, DUSP9, ARSA, STAP2, RSAD1, ATP1B2, GRIN2C, PCDHGB2,
USP30, ROR2, DDX10, ZCCHC9, PRB2, TTC16, KPNA7, LDB3, KCNAB3, ZFP14, EIF1B, ST7L, NFU1, MYC, CSDE1, SYNE2, RAB39A, EIF2B4, CHMP1B, TBPL1, ACYP2, TSC22D1, ALDH5A1, TDG, SLC25A19,
CASP4, F5, SLC27A3, FHDC1, DNAJC16, SHISA3, CBX8, CLEC4C, LASP1NB, LRRC3, SLC38A10, AMDHD1, PFN1, APBB2, RAD17, FKRP, LIN37, SPDYE18, TRNP1, MRPS26, AP1S3, RBMX2, KLHL3, CES3, SMARCA5,
FMNL3, HMOX2, CERS2, TOR2A, MDGA2, MXD4, L3MBTL2

Decreased expression (116):
- TTC22 (tetratricopeptide repeat domain 22)
- SYCP1 (synaptonemal complex protein 1)
- AMIGO1 (adhesion molecule with Ig like domain 1)
- ALX3 (ALX homeobox 3)
- RP1L1 (RP1 like 1)
- PNLDC1 (PARN like ribonuclease domain containing exonuclease 1)
- WNK4 (WNK lysine deficient protein kinase 4)
- OPRK1 (opioid receptor kappa 1)
- PITX3 (paired like homeodomain 3)
- POF1B (POF1B actin binding protein)
- NFE2 (nuclear factor, erythroid 2)
- GRM6 (glutamate metabotropic receptor 6)
- FAM163A (family with sequence similarity 163 member A)
- DRICH1 (aspartate rich 1)
- VSTM2A (V-set and transmembrane domain containing 2A)
- C6orf58 (chromosome 6 open reading frame 58)
- SHBG (sex hormone binding globulin)
- RGPD4 (RANBP2 like and GRIP domain containing 4)
- NALCN (sodium leak channel, non-selective)
- TLDC2 (TBC/LysM-associated domain containing 2)
- ROM1 (retinal outer segment membrane protein 1)
- XCL1 (X-C motif chemokine ligand 1)
- SPINT4 (serine peptidase inhibitor, Kunitz type 4)
- TMIGD3 (transmembrane and immunoglobulin domain containing 3)
- PTGDR (prostaglandin D2 receptor)
- ERVW-1 (endogenous retrovirus group W member 1, envelope)
- OR4D1 (olfactory receptor family 4 subfamily D member 1)
- H1-6 (H1.6 linker histone, cluster member)
- FGR (FGR proto-oncogene, Src family tyrosine kinase)
- TCAP (titin-cap)
- SPMIP3 (sperm microtubule inner protein 3)
- MGAM (maltase-glucoamylase)
- LRRC19 (leucine rich repeat containing 19)
- CXCR5 (C-X-C motif chemokine receptor 5)
- FBXO15 (F-box protein 15)
- HUS1B (HUS1 checkpoint clamp component B)
- NOL3 (nucleolar protein 3)
- WTAP (WT1 associated protein)
- EFNB1 (ephrin B1)
- RBM4 (RNA binding motif protein 4)
- CDC25C (cell division cycle 25C)
- H2AC11 (H2A clustered histone 11)
- ESPL1 (extra spindle pole bodies like 1, separase)
- PLEKHG4 (pleckstrin homology and RhoGEF domain containing G4)
- SYF2 (SYF2 pre-mRNA splicing factor)
- POU2F3 (POU class 2 homeobox 3)
- TMEM94 (transmembrane protein 94)
- PSMF1 (proteasome inhibitor subunit 1)
- TERB1 (telomere repeat binding bouquet formation protein 1)
- NOX3 (NADPH oxidase 3)
- HDLBP (high density lipoprotein binding protein)
- BICRAL (BICRA like chromatin remodeling complex associated protein)
- FAM89B (family with sequence similarity 89 member B)
- MARK1 (microtubule affinity regulating kinase 1)
- ZNF470 (zinc finger protein 470)
- MAP7 (microtubule associated protein 7)
- RNF213 (ring finger protein 213)
- TIMCC (TIM double twin CX3C motif chaperone)
- PJA2 (praja ring finger ubiquitin ligase 2)
- TMED8 (transmembrane p24 trafficking protein family member 8)
- SNX16 (sorting nexin 16)
- HAUS6 (HAUS augmin like complex subunit 6)
- POGK (pogo transposable element derived with KRAB domain)
- HOOK2 (hook microtubule tethering protein 2)
- CKMT1A (creatine kinase, mitochondrial 1A)
- PLCH1 (phospholipase C eta 1)
- NOS3 (nitric oxide synthase 3)
- SOX5 (SRY-box transcription factor 5)
- RRH (retinal pigment epithelium-derived rhodopsin homolog)
- CYS1 (cystin 1)
- POU3F4 (POU class 3 homeobox 4)
- ITIH4 (inter-alpha-trypsin inhibitor heavy chain 4)
- PIAS2 (protein inhibitor of activated STAT 2)
- TNFRSF1B (TNF receptor superfamily member 1B)
- ASTN2 (astrotactin 2)
- WDR5B (WD repeat domain 5B)
- TANK (TRAF family member associated NFKB activator)
- DTNB (dystrobrevin beta)
- PPIL1 (peptidylprolyl isomerase like 1)
- TSC2 (TSC complex subunit 2)
- CAMKV (CaM kinase like vesicle associated)
- AGTPBP1 (ATP/GTP binding carboxypeptidase 1)
- WDR41 (WD repeat domain 41)
- FBN1 (fibrillin 1)
- GABRB3 (gamma-aminobutyric acid type A receptor subunit beta3)
- YAE1 (YAE1 maturation factor of ABCE1)
- MCM5 (minichromosome maintenance complex component 5)
- RNF6 (ring finger protein 6)
- CMKLR1 (chemerin chemokine-like receptor 1)
- IMPG2 (interphotoreceptor matrix proteoglycan 2)
- PTGDS (prostaglandin D2 synthase)
- VOPP1 (VOPP1 WW domain binding protein)
- SLC35E2B (solute carrier family 35 member E2B)
- VWA8 (von Willebrand factor A domain containing 8)
- TMEM8B (transmembrane protein 8B)
- POC5 (POC5 centriolar protein)
- H1-4 (H1.4 linker histone, cluster member)
- TBC1D9B (TBC1 domain family member 9B)
- NEMP1 (nuclear envelope integral membrane protein 1)
- RRAS2 (RAS related 2)
- TOM1 (target of myb1 membrane trafficking protein)
- RAB30 (RAB30, member RAS oncogene family)
- ACOX3 (acyl-CoA oxidase 3, pristanoyl)
- TNFAIP8L2-SCNM1 (TNFAIP8L2-SCNM1 readthrough)
- RAD23B (RAD23 nucleotide excision repair protein B)
- TIMELESS (timeless circadian regulator)
- GBE1 (1,4-alpha-glucan branching enzyme 1)
- PHRF1 (PHD and ring finger domains 1)
- GNMT (glycine N-methyltransferase)
- INTS10 (integrator complex subunit 10)
- GRIN2B (glutamate ionotropic receptor NMDA type subunit 2B)
- CARS2 (cysteinyl-tRNA synthetase 2, mitochondrial)
- PPHLN1 (periphilin 1)
- INTS2 (integrator complex subunit 2)
- REV3L (REV3 like, DNA directed polymerase zeta catalytic subunit)
- CDRT4 (CMT1A duplicated region transcript 4)
